PRPF4B
Homo sapiens, Enrichr library LINCS L1000 CRISPR KO Consensus Sigs

Set type: genes differentially expressed after knockdown, knockout, mutation or overexpression of the named gene
Resource: https://maayanlab.cloud/sigcom-lincs/#/Download

Up-regulated or higher (246):
MICU2, ABCC4, NRCAM, CRNN, SINHCAF, NIPSNAP1, PCDH9, OSBPL3, FMO2, ENAH, TNIP1, RBM47, NEBL, YME1L1, CHST11, SNX1, ACTB, MOB1A, EIF4B, TMEM255A, FAXDC2, PRPF18, WNK1, CHGB, LXN,
POMP, COX16, IFI16, FOLR1, LGALS3, LGALS3BP, KLF6, ARHGEF6, PUF60, SAP18, HNRNPH3, CXCL5, PKM, TMPRSS11E, EIF5B, IGFBP6, RRAD, EFCAB14, ZMYND8, SLC1A3, TNNT1, SRPX, C1S, MBNL2, TTR,
PLIN3, TP53, COG2, THOC2, RBM8A, IL1A, POU2AF1, FGB, ALDH3A1, SPTBN1, TNFRSF21, CALB1, LAMB1, CYP4B1, MXRA5, KLK10, RBKS, ASNS, USPL1, GAS6, MME, ITGA6, FGA, QPCT, DZIP1,
PBX1, PARP4, PDZK1IP1, FTH1, HMGCS1, RNF6, CREG1, UFM1, CFB, ABCG2, TMBIM6, COL4A6, CAPG, EPS8L2, KDM3A, RSRC2, SCD, CHRNA1, MTIF2, PDE4DIP, CORO2B, SH3YL1, PCOLCE2, HEATR1, PFKM,
PVALB, GPX3, SPRR3, PGBD5, KLK11, LAMC1, NES, TRAF5, RPIA, CXCL13, VWA8, S100A10, BAG3, ANKRD10, STAP1, MAB21L1, CX3CL1, ALDH5A1, IL32, CCNG1, ANKRD28, CDH1, AKAP8, LCN2, HBD,
RASA4, KRT13, EIF2S3, IRS2, HSPA1A, PELI1, AKR1B1, CCT3, S100A12, KRT14, GABRP, HSPB8, XPO7, GPNMB, IL1RN, TFRC, LTF, ZMYM2, HNRNPA3, RHCG, RALGDS, EYA2, P4HA2, PTN, GSTP1,
EGFL6, MAL, NBEA, MAN1C1, OPA1, MGLL, MVP, UTP14A, LPXN, SERPINB1, SLC7A1, FMO1, TMEM176A, IL17RB, PHF11, CA12, PARD3, FBLN1, MXI1, PGAP3, EGR1, SORL1, ZNF395, MELK, ALDH8A1,
ZBED2, ALDH2, KRT19, CTTN, S100A11, KCNJ16, CBFB, ADD3, STC1, TNFSF10, DUSP5, SLN, PODXL, ACKR1, AQP9, DAXX, EEF1D, CRABP2, MAMLD1, RAP2C, TNFAIP2, STAM, HACD3, ZC3H13, YBX1,
IGFBP2, GABPB1, ZDHHC6, KRT81, ECM1, ATP2A2, HSPB1, GMPR, LY6D, ATF4, GYPC, PADI3, CTSH, TNFRSF10B, HSPH1, ESD, GAPDH, VTN, MET, RBPMS, FXYD5, SLC4A1, QPRT, FXR1, ELF1,
S100A6, CRYAB, GSDME, LDB3, CD81, MRPS31, DNAJC2, TTN, MEIS2, RBM26, MYL1, EIF3D, ATF3, RGCC, NUP58, BIN1, TPM4, SLC1A1, COG7, EPB41L1, FGG

Down-regulated or lower (244):
SLC35A3, OLFM1, CASP4, SPECC1L, WDR47, S100A8, RELN, P2RY14, DUSP22, CD96, PRKACB, FAM13B, FRZB, QKI, GNG5, FASN, PDGFC, ZNF587, PEX10, SLC38A2, CLEC2B, GLIPR1, DNAJB4, ABHD6, MX1,
CRLF1, PTS, ANXA5, WIF1, DNAJB6, QSOX1, IGFBP5, SYT1, SNRNP25, TAGLN, NEDD9, CALML5, OIP5, VOPP1, TM7SF2, PIGP, IMPA2, SLC25A16, PRKAR2B, TRIM36, DMAC2L, NADK, LOX, RPA3, RPS6KA5,
HSD17B2, DHRS2, RER1, CD93, CYBRD1, GJA1, PSMA5, HOPX, PLA2G12A, DNAJA3, TIMM8B, ZW10, COXFA4L2, PDCD2, ETNK1, ID1, MS4A6A, ID2, ARPP19, SCRG1, AKR7A2, CCN1, GRAMD2B, TMEM165, CYB5A,
RPRD1A, RRAS2, PLK2, MDK, CRIP2, F2R, WSB2, F2RL1, HYOU1, CCN2, CYP39A1, MAPK9, PRR11, S100P, SH3BGRL, HAL, PTCH1, CADPS2, EGLN3, PPP3CA, ENC1, ASF1A, RHOB, HOXC6, JAG1,
NAT1, CXADR, DLX5, DDAH1, REEP5, SELENOW, ASPN, GZMA, CYTL1, COL9A3, ZNF32, TBC1D30, MPC1, YPEL1, TMSB15A, GUCY1A1, BANK1, LAMP5, PPP3CB, SERPINE2, TRPM4, LIMCH1, NPY1R, GSTA4, KRT10,
SH3GLB1, PTX3, PEG3, MFAP2, IFIT1, HEBP1, PCSK6, PLPP1, AGA, ALCAM, SLC39A6, PLA2G2A, CASP1, PRAME, PRKCZ, KIF1A, PLAC8, SAP30, ABCA8, PPP2R3C, EVI2A, AXL, TOR1A, THBS1, OPHN1,
MAGEA3, DACH1, FKBP14, PLEKHA5, SIDT2, CC2D2B, MAGEA12, HOXB13, CLCA1, SEPHS2, BARD1, TSPAN13, UGT2B17, ISG15, HOXC10, TSPAN8, KLHDC2, SLC26A2, LMO3, BCAR3, FGL2, TYROBP, GBE1, CAP2, KIF20A,
NANS, PDPK1, IFI44L, INPP4B, TRAPPC4, NRGN, PRSS8, AGR2, LYZ, STEAP1, LGR5, MGP, NVL, KRT17, AHR, TXNDC9, LRRC17, ARG2, RTN1, DEGS1, MPZL2, MANSC1, COMP, MS4A4A, TMC5,
CNN3, CLGN, TMEM45A, TSPYL4, CDKN3, ITPRID2, NCF2, ENPP1, MAPK1, CALD1, ZSCAN31, DOCK4, TFF3, ARHGAP29, KLF10, TMEM168, FRAT2, CADM1, GULP1, FBXO3, MMP11, FLNB, PIGK, CCL5, SLC37A4,
PLN, SGCB, TMEM50B, PAWR, KLHL21, APMAP, EFNA1, GSTM3, UAP1, CDKN2C, NR2F2, RFC5, DLX2, CTNNAL1, SLC4A4, SRGN, MCTP1, IFI44, HSPG2
